Set: Pralidoxime Chloride-48 mg/kg in Saline-Rat-Heart-5d
Species: Rattus norvegicus
Database: Enrichr library DrugMatrix
Set type: genes differentially expressed in rat or human cells and tissues after a compound
Resource: https://ntp.niehs.nih.gov/drugmatrix/

Up-regulated or higher (292):
Nap1l4, Prdx2, Pgm2, Cd63, Mcrip2, Psme2, Mfap5, Lsp1, Rhoc, Adgre5, Acsl1, Clic4, Usp21, Trappc6a, Lix1l, Fuom, Psma6, Nedd4, Hipk1, Cd74, Ccl5, Phlda1, Kat2b, Naxe, Psmb9,
Pttg1ip, Nek7, Ppp1ca, Jun, Fkbp1a, Cstb, Herpud1, Pck1, Sertad1, Coa5, Cxcl9, Fgf9, Ndufb8, Ywhah, Rnf10, Npm1, Scoc, Tjp1, Vamp5, Fos, Sert1, Tob2, Gypc, Apoe, Sub1,
Mpc1, Bhlhe41, Use1, Xirp1, Prdx1, Tuba1b, Hadh, Marcksl1, Psmd3, Ak3, Vps29, Rps17, Fmc1, Rps3a, Eif5, Cops9, Id1, Tmem126a, C1qc, Rps10, Col5a1, Tnni3, Trim35, Eln, Nit2,
Pfdn1, Slc38a2, Sirt5, Usp18, Trim63, Mrpl16, Lamtor1, Alas1, Aoc3, Pnrc2, Cebpd, Ndufs7, Atp6v1c1, Cox6a2, Pdlim3, Ndrg4, Mrpl32, Txnip, Csrp1, Pdk1, Selenof, Akr1a1, Timm23, Pnrc1, Pacsin2,
Lcp1, Rrad, Slpi, Ctss, Id3, Mrps23, Plekhf1, Rtl8a, Usp2, Bola3, Ctla2a, Myadm, Btg2, Cox7b, Pmp22, Mmrn2, Tceal9, Ttn, Tspan12, Pfdn5, Cdipt, LOC690768, Pfkm, Serping1, Eif4a1,
Rpl39, Rab11a, Hdac5, Psmc4, Idh3g, Schip1, Slc16a1, Hfe, Wars1, Fbh1, S100a16, Popdc2, Tpt1, Hspb8, Puf60, Fxyd2, Cdc42, Col4a1, Htra1, Casq1, Psmb7, Rarres2, Per1, Lrp1, Rnf114,
Csrp3, Smad5, Plaat3, Plpp7, Tln1, Ankmy2, Mrpl17, Tmem14c, Tagln2, Stat2, Irf1, Rpl10a, Isca1, Aif1, Psmd11, C1qb, LOC100125365, Tppp3, Obscn, Ubr5, Tyrobp, Samm50, Sik1, Sds, S100a4,
Wbp2, Polr2g, Hhatl, Mrpl9, Tbce, Atf3, Dlc1, Lyz2, Casq2, Ube2b, Tmem50a, Plac8, Laptm4b, Psmc2, Hao2, Zeb1, Srsf5, Atp5f1d, Cd36, Cdh13, Plxnb1, Anapc2, Selenow, Ppa1, Ehd2,
Dus1l, Dnajc15, Grpel1, Uqcc2, Serp1, Tubb4b, Slain2, Hrc, Anxa1, Mavs, Rpl12, Wipf1, Arap1, Rps19, Psmb3, Depp1, Resf1, Tcea3, Junb, Tpm4, Sar1b, Retsat, Trir, Tbca, Atp5pb,
Akr1b1, Gclm, Tmem256, Chd4, Uqcrc2, Txn1, Acta2, Zfp36l2, Dcn, Spink8, Rangrf, Gda, Rps20, Arf5, Fgl2, Kansl2, Rhog, Psme1, Pnp, Ppp1cc, Canx, Rpl32, Egln3, Prl6a1, LOC120101643,
Ppp1r14c, Got2, Klf4, Gdi2, C1qa, Flna, Ccl6, Selenop, Stat1, Enc1, Hprt1, Zfp36, Egr1, Sgcb, Myh9, Tmem176a, Nkg7, Ndufb11, C1h11orf58, RT1-Da, Acta1, Serpinh1, Mybpc3, Sf3b2, Sparcl1,
Ccng1, Cisd1, LOC100910973, Bsg, Adamts1, Slc25a3, Cox14, Gpx3, Vim, Dsp, Lamb2, Msrb1, Ucp2, Bola1, Psmb10, Hmgb2, Postn

Down-regulated or lower (308):
Penk, Ccdc141, Urod, Inhbe, Mrps28, Emc2, Acadm, Dhrs11, Inpp5f, Clybl, Scn7a, Alpk3, Stard7, Ankrd13c, Bzw2, Hspa5, Pecr, Cdk11bl1, Trappc13, Ndufb10, Wsb2, Snrnp27, Gabarap, Tcp11l2, Plaa,
Nnt, Nit1, Cpt1b, Arl8b, LOC690109, Hmga2, Sparc, Vdac3, Prp2, Ndufaf8, Lmcd1, Churc1, Vegfa, Rock2, Nomo1, Apoo, Ccnd2, Mfn2, Pgk1, Lamp1, Baat, Mrpl18, St3gal6, Usp14, Derl1,
Ppp1r3c, Glmp, Jam2, Eef1g, Prph, Cr1l, Hmgb1, Ibsp, Tfb2m, Atp5f1c, Lamtor2, Scn4a, Slc25a4, Prps1, Esd, Faap24, Acot13, Klc1, Adsl, Gbe1, Palm2akap2, Pgap6, Akt1, Fam162a, Sulf2,
Sdhd, Rwdd4, Sorbs1, Ndufa3, Fhl1, Commd8, Rps11, Tacr1, C7h8orf82, Mrpl30, Nptxr, Spop, Tmem38a, Adprhl1, Commd9, Kank1, Arl2bp, Dmrt2, Mrps16, Mrps12, Rapgef5, Ndufaf3, Lum, Ndufb7, Eef1b2,
Trim72, Atp1b1, Inpp5a, Atp5f1a, Hmgn1, Wdr83os, Ptgr2, Mtx2, Ckm, Vdac2, Bmal1, Smap2, Dars1, Myl3, Fth1, Pts, Shmt2, Cdv3l1, Rpsa, Ehd1, Bckdhb, Son, Ppp2ca, Tomm20, Hk1,
Qki, Clpx, Glul, Hibadh, Gtf2h5, Cdc45, Ca14, Mfge8, C1qbp, Ybx3, Pdss2, Calm3, Fam120a, Cs, Tcf4, Cryab, Ldaf1, Macrod1, Chst10, Aldh6a1, Fbxw5, Tle5, Actr10, Ptpn11, Akap17a,
Csde1, Pmpca, Kiaa1191, Mif, Mrps5, Gnb1, Baiap2, Atp5mc1, Mlip, Chchd3, Kmt2b, Napa, Pitrm1, Pacc1, Fabp4, Vps51, Fcf1, Cops6, Dync1i2, Rnasek, Pth2r, Hadhb, Nudt4, Banf1, Adora3,
Ugp2, Ndufv2, Afg3l2, Smpd1, Babam2, Irf9, Chordc1, Gja1, Mrps30, Dlat, Stau2, Ltap1, Ndufs6, Klhl41, Tpm1, Obscn, Rps8, Mrpl27, Rnase4, Pxmp2, Atp5mc3, Pklr, Tnfsf12, Mgat3, Mxd4,
Tpd52l1, Acaa2, LOC120102456, Zfand6, Ltbp4, Hrg, Tns1, Fundc1, Ran, Mrpl41, Cops2, Acat1, Glod5, Dusp7, Bpgm, Ankrd46, Arid2, Sypl1, Bag1, Dyrk2, Psmd2, Mrps35, Ghdc, Perp, Etfb,
Asic3, Coq10a, Sdhb, Zc3h15-ps3, Park7, Hspb7, Micos10, Rbm18, Swi5, Nfib, Timm10, Ldhb, Ece1, Mrpl4, Mtmr2, Wdr1, Anp32e, Psmd4, Igfbp5, Egln1, Gfm1, Ehd4, Ppp2cb, Top1, Tcp1,
Mag, Lmod2, Acadl, Serbp1, Sorbs2, Pcolce, Hnrnpk, Rpl23, Suclg1, Tspan3, Clta, Auh, Nudt7, Sdcbp, Snx3, Ybx1, Hspb6, Sod2, Smim7, Timm17a, Ccz1, Lamp2, Araf, Cav1, Ilk,
Amfr, Jtb, Pcca, Pgam1, Rpl6, Nme2, Tsc22d1, Tmod1, Txlnb, Hopx, Cox17, Pdlim1, Ube2j2, Psmb4, Mrpl45, Rere, Ndufb5, Dnajc9, Atg12, Eif3h, Taf4, Itgb1bp2, Atad1, Tmod3, Uqcrh,
Mylk3, Cox8b, Tmem204, Mrpl15, Kgd4, Nlgn2, Ndufa5, Nudt3
